CPC012 VCAP 24H-BRD-K14790374-10.0
Homo sapiens, Enrichr library LINCS L1000 Chem Pert

Set type: genes differentially expressed after treatment with a drug or compound
Resource: https://clue.io/

Up-regulated or higher (17):
ACSL5 BABAM2 BAHD1 BLNK CD84 CIB2 CRYGA CRYGC CYP51A1 DHRS2 FUBP1 GATA3 GYS1 HESX1 HLA-DOA IL6ST PSMC6

Down-regulated or lower (22):
- NPR2 (natriuretic peptide receptor 2)
- NOX4 (NADPH oxidase 4)
- NPY (neuropeptide Y)
- KCNA3 (potassium voltage-gated channel subfamily A member 3)
- NPFFR1 (neuropeptide FF receptor 1)
- DTNA (dystrobrevin alpha)
- PTPRC (protein tyrosine phosphatase receptor type C)
- ANK1 (ankyrin 1)
- NR0B2 (nuclear receptor subfamily 0 group B member 2)
- ABAT (4-aminobutyrate aminotransferase)
- PTPN21 (protein tyrosine phosphatase non-receptor type 21)
- NPM3 (nucleophosmin/nucleoplasmin 3)
- NPM1 (nucleophosmin 1)
- CGA (glycoprotein hormones, alpha polypeptide)
- ENDOU (endonuclease, poly(U) specific)
- CD3E (CD3 epsilon subunit of T-cell receptor complex)
- RPAIN (RPA interacting protein)
- DBP (D-box binding PAR bZIP transcription factor)
- KLHL9 (kelch like family member 9)
- AK2 (adenylate kinase 2)
- CASP1 (caspase 1)
- HUS1 (HUS1 checkpoint clamp component)
